# Mapping Allelome Tissue-Specific Allelic GSE75957 9

Organism: Mus musculus
Source: Enrichr library RNAseq Automatic GEO Signatures Mouse
Set type: genes differentially expressed between conditions of a GEO RNA-seq study

Up-regulated or higher (250):
Chn1, Syt11, Reps2, Hivep2, Ptprs, Aldoc, Mbnl1, Fam107a, Clstn3, Map1b, Aplp1, Add2, Ahi1, Nrgn, Snap25, Ndrg2, Erc2, Serpini1, Spock2, Ttll7, Zbtb18, Cpe, Nrip3, Camkk2, Gnal,
Ncdn, Fzd3, Slc2a13, Dlgap1, Rusc1, Sorl1, Slc8a1, Akap11, Tef, Unc13a, Pak1, Nebl, Sirpa, Fmn1, Scd2, Agtpbp1, Opcml, Gad1, Ptk2b, D430019H16Rik, Stmn2, Kif5a, Ppp3ca, Asrgl1, Ttc39b,
Slc22a17, Schip1, Exph5, Rap1gap2, Adam22, Nrcam, Wasf3, Dpysl2, Cacnb4, Adgrl3, Itpr1, Rasgrf1, Cyria, Cdk5r1, Gabbr2, Dennd5b, Akap6, Pgm2l1, Ptbp2, Abat, Sacs, Gpm6b, Ptpn4, Gls, Rgs7bp,
Kcnq5, Nbea, Dennd11, Pacsin1, Sez6l2, Scrn1, Tcaf1, Spock1, Tppp, Ppp1r9a, Robo2, Ndrg3, Cx3cl1, Camk1d, Dmtn, Arhgef9, Pcdh7, Akap5, Kif1a, Spire1, Tspyl4, Epha7, Zfyve9, Nptxr, Homer1,
Ppm1k, Pex5l, Unc13c, Syne1, Ccdc107, Rasgef1a, Sptbn2, Nsmf, Abca2, Dpp10, Cdkl5, Gria4, Atp6v0e2, Cdh2, Nrxn1, Nf1, Paqr8, Atxn1, Ttc3, Thra, Glul, Garnl3, Napb, Ank2, Kif21a,
Neto2, Clu, Gphn, Rasgrp1, Arnt2, Adora1, Spred1, Lrp11, Gprasp2, Cyfip2, Chic1, Zbtb4, Fbxl16, Magi2, Pde4d, Gprasp1, Tmcc2, Syt1, Sv2b, Snhg11, 6430548M08Rik, Ppm1e, Mturn, Slc1a3, Ncs1,
Hpcal4, Sort1, Trim37, Grk3, Plcb1, Zeb2, Syt7, Aatk, Tnik, Akt3, Cask, Myo5a, Ncald, Myo9a, Syn2, Cplx1, Vamp1, Kif3c, Strip2, Klc2, Tmx4, Atp1a2, Gabbr1, Atp8a1, Cbln3,
Adcy1, Mtrnr2l7, Sfxn5, Scai, Epha4, Lzts3, Chn2, Hpca, Camk4, Celf4, Prkcg, Tmod2, Trim2, Dlg4, Micu3, Gprc5b, Cplx2, Ptprn2, Adarb1, Trank1, Nsg1, Tspan7, Dclk1, Prkar1b, Mapt,
Prkca, Mbp, Cadm1, Ptprd, Olfm1, Rabgap1l, Clasp2, Kcna2, Kif5c, Arhgap35, Psd3, Rasal2, Nr1d2, Dmd, Apoe, Camk2n1, Cacna2d1, Map2, Gas7, Mfap3l, Ntrk2, Camk2b, Dnm1, Hdgfl3, Mfsd6,
Rora, Arhgef4, Dnm3, Ttyh1, Gramd1b, Rapgef4, Clstn1, Ogfrl1, Creb5, Dock10, Ppm1l, Slc1a2, Kalrn, Gnao1, Rims2, Strbp, Eno2, Adam23, Mindy2, Hycc2, Scn2a, Fbxw7, Ssbp2, Elavl3, Mef2c

Down-regulated or lower (250):
Arhgef6, Gm8797, Lamb1, Map4k4, Sin3b, N4bp2, Plvap, Kdm1b, Cald1, Col4a2, Hmgn2, Snx9, Rap1b, Ddr1, Lama1, B4galt1, Jade3, Tbrg1, Ftl1-ps1, Rapgef1, Hadh, Fermt2, Lzts2, S100a6, Zfp568,
Pdlim1, Vat1, Ube2h, Lasp1, Ptbp3, Vcl, Lima1, Mknk2, Gnai3, Cyb5r3, Natd1, Tgm2, Ube2z, Tinagl1, Rplp0, Myo1c, Cdh5, Shisa5, Bbx, Ezr, Wwc2, Adgrg6, Rbms2, Rybp, Thbd,
Gpr137b, Ctnna1, Anxa5, Kank1, Cd164, Slc38a4, Eps8l2, Marcksl1, Ca4, Myl12a, Sec24c, Pecam1, Pparg, Rrbp1, Cdh1, Ctnnd1, Arhgap29, Tdrp, Stxbp2, Mob1a, Tpm2, Bahd1, Anxa2, Wwtr1, Tmod3,
Itga5, Exoc3l4, Actg1, Btg2, Sdc1, Flnb, Prdx4, Anxa4, Mest, Iqgap1, Pgd, Itgb1, Fndc3b, Amot, Gata2, Dsp, Rbbp7, Rpl10, Slc30a1, Vasp, Creb3, Myadm, Jup, Lpcat3, Slc3a2,
Dlk1, Unc119b, Stra6, Tmem150a, Rps18, Aco1, Hspg2, Cd93, Ctsa, Ass1, Rxra, Tns3, Dsg2, Hspb1, Phf13, Arid3a, Septin9, Slc7a5, Fbxw8, Cd320, Sparc, C2cd2, Wbp1l, Arhgef1, Niban2,
Krt18, Jade1, Dsc2, Nrk, Hba-a1, Bcar3, Eif4g1, Plekha7, Afap1l2, Slc45a4, Fbxl19, Rbms1, P4hb, Cdkn1c, Khnyn, Bclaf3, Myh9, Poldip3, Entpd1, Gnai2, Pkp2, Nid1, Caskin1, Unc5b, Arpc1b,
Esam, Ndrg1, Anxa11, Tspan14, Cul4b, Adgrf5, Bcap31, Zim1, Nucleolin, Hbb-bs, Lepr, Peg10, Rest, Ehd1, Glmp, Rflnb, Gjb2, Rap2c, Adgrg1, Ppfibp2, Amotl2, Plagl1, Grb10, Fam120a, Zfp655,
Slc2a1, Gm2a, Inppl1, Lamc1, Txnip, Slc16a1, Lgals1, Tagln2, Slc39a14, Slc13a4, Cd9, Hnrnpa2b1, Uaca, Eif1, Serpinh1, Col4a1, Adcy7, Limd1, Tns2, Slc35f5, Smtn, Podxl, Mvp, Actn4, Lrp10,
Ddb1, Tpm4, Itga6, Clic1, Aprt, Igf2, Ets2, Ankrd13a, Lama5, Gm13340, Slc4a2, Nabp1, Hic2, Tpcn1, Rpl3, Pdia3, Pxn, Alpl, Tfrc, Mfge8, Las1l, Pcbp1, Anp32b, Fn1, Trpv2,
Tmem123, Plin2, Gng12, Adam19, Mmp15, Hmgn1, Tln1, Atp11a, Uba6, F2r, Mlec, Dysf, Ptbp1, Stard8, Maged2, Plekhh1, Obsl1, Slc40a1, Sfmbt2, Gprc5c, Cul7, Zc3hav1, Pex5, Cd63, Lamb2

Study: GSE75957
